Gene list: Tirabrutinib_NCI-H2030
Species: Homo sapiens
Database: Harmonizome dataset Tahoe Therapeutics Tahoe 100M Perturbation Atlas
Description: Tirabrutinib perturbation in NCI-H2030 cell line (Tahoe Therapeutics)
Set type: drug perturbation
Association: gene-drug perturbation associations by differential expression of gene following drug perturbation
Measurement: gene expression by RNA-seq

Increased expression (100):
- DOCK4 (dedicator of cytokinesis 4)
- PDE4D (phosphodiesterase 4D)
- PITPNC1 (phosphatidylinositol transfer protein cytoplasmic 1)
- SAMD4A (sterile alpha motif domain containing 4A)
- MCL1 (MCL1 apoptosis regulator, BCL2 family member)
- FNDC3B (fibronectin type III domain containing 3B)
- FMNL2 (formin like 2)
- UBASH3B (ubiquitin associated and SH3 domain containing B)
- CMIP (c-Maf inducing protein)
- TBC1D8 (TBC1 domain family member 8)
- DYNC1H1 (dynein cytoplasmic 1 heavy chain 1)
- POTEF (POTE ankyrin domain family member F)
- P4HB (prolyl 4-hydroxylase subunit beta)
- SMOC1 (SPARC related modular calcium binding 1)
- THSD4 (thrombospondin type 1 domain containing 4)
- IGFBP3 (insulin like growth factor binding protein 3)
- FLNB (filamin B)
- PYGL (glycogen phosphorylase L)
- AGAP1 (ArfGAP with GTPase domain, ankyrin repeat and PH domain 1)
- TRIO (trio Rho guanine nucleotide exchange factor)
- DOCK5 (dedicator of cytokinesis 5)
- MLLT10 (MLLT10 histone lysine methyltransferase DOT1L cofactor)
- COPA (coat protein complex I subunit alpha)
- NFAT5 (nuclear factor of activated T cells 5)
- ZSWIM6 (zinc finger SWIM-type containing 6)
- ARHGAP26 (Rho GTPase activating protein 26)
- AKAP12 (A-kinase anchoring protein 12)
- AKAP13 (A-kinase anchoring protein 13)
- BRD2 (bromodomain containing 2)
- LPP (LIM domain containing preferred translocation partner in lipoma)
- HSPA8 (heat shock protein family A (Hsp70) member 8)
- NDRG1 (N-myc downstream regulated 1)
- EXT1 (exostosin glycosyltransferase 1)
- SNX14 (sorting nexin 14)
- GBE1 (1,4-alpha-glucan branching enzyme 1)
- ERRFI1 (ERBB receptor feedback inhibitor 1)
- GOLGA4 (golgin A4)
- HIVEP2 (HIVEP zinc finger 2)
- STAT3 (signal transducer and activator of transcription 3)
- PTPRM (protein tyrosine phosphatase receptor type M)
- POLR2A (RNA polymerase II subunit A)
- SHANK2 (SH3 and multiple ankyrin repeat domains 2)
- PDE8A (phosphodiesterase 8A)
- ARIH1 (ariadne RBR E3 ubiquitin protein ligase 1)
- RCOR1 (REST corepressor 1)
- TAF15 (TATA-box binding protein associated factor 15)
- WAC (WW domain containing adaptor with coiled-coil)
- RAD51B (RAD51 paralog B)
- HLA-B (major histocompatibility complex, class I, B)
- HERC4 (HECT and RLD domain containing E3 ubiquitin protein ligase 4)
- CNOT1 (CCR4-NOT transcription complex subunit 1)
- ROBO2 (roundabout guidance receptor 2)
- STRN3 (striatin 3)
- MGAT5 (alpha-1,6-mannosylglycoprotein 6-beta-N-acetylglucosaminyltransferase)
- ATXN1 (ataxin 1)
- KIF5B (kinesin family member 5B)
- RERE (arginine-glutamic acid dipeptide repeats)
- CABIN1 (calcineurin binding protein 1)
- SIPA1L1 (signal induced proliferation associated 1 like 1)
- NUMB (NUMB endocytic adaptor protein)
- ELL2 (elongation factor for RNA polymerase II 2)
- GLG1 (golgi glycoprotein 1)
- PTPRJ (protein tyrosine phosphatase receptor type J)
- FAM107B (family with sequence similarity 107 member B)
- PDLIM5 (PDZ and LIM domain 5)
- KMT2C (lysine methyltransferase 2C)
- KTN1 (kinectin 1)
- NEBL (nebulette)
- USP36 (ubiquitin specific peptidase 36)
- PRKCE (protein kinase C epsilon)
- PUM2 (pumilio RNA binding family member 2)
- ITGB5 (integrin subunit beta 5)
- EEF1A1 (eukaryotic translation elongation factor 1 alpha 1)
- HLA-A (major histocompatibility complex, class I, A)
- CSNK1A1 (casein kinase 1 alpha 1)
- NHSL1 (NHS like 1)
- USP34 (ubiquitin specific peptidase 34)
- NF1 (neurofibromin 1)
- ACTN1 (actinin alpha 1)
- PTP4A1 (protein tyrosine phosphatase 4A1)
- SBF2 (SET binding factor 2)
- CTBP2 (C-terminal binding protein 2)
- LDHA (lactate dehydrogenase A)
- RPL3 (ribosomal protein L3)
- GLS2 (glutaminase 2)
- MARK3 (microtubule affinity regulating kinase 3)
- JMJD1C (jumonji domain containing 1C)
- BMP6 (bone morphogenetic protein 6)
- EEF2 (eukaryotic translation elongation factor 2)
- VPS13B (vacuolar protein sorting 13 homolog B)
- SEC31A (SEC31 homolog A, COPII component)
- EGFR (epidermal growth factor receptor)
- RICTOR (RPTOR independent companion of MTOR complex 2)
- NCEH1 (neutral cholesterol ester hydrolase 1)
- ATP11A (ATPase phospholipid transporting 11A)
- MACF1 (microtubule actin crosslinking factor 1)
- MAP3K2 (mitogen-activated protein kinase kinase kinase 2)
- MYO1E (myosin IE)
- ANKRD11 (ankyrin repeat domain 11)
- SPRED2 (sprouty related EVH1 domain containing 2)

Decreased expression (100):
FTL, HSPA5, TFPI2, TMSB10, TXNRD1, MT2A, PTMA, RPL19, RPL23, HSP90AA1, FGB, HSP90AB1, RPS21, RPS4Y1, USP3, RPLP1, PABPC1, NAMPT, S100A6, DENND4A, NQO1, MKLN1, SLC38A1, RPLP0, CYP1B1,
CXCL8, RAD21, RPS12, IER3, YBX1, RPS19, YWHAE, COXFA4L3, SRGN, SF3B2, YBX3, RSL1D1, MYL12B, RPL8, RTN4, PSMD14, KLF6, FTH1, SERF2, TM4SF1, OSBPL9, EIF1, HMGB1, PFN1, BHLHE40,
OLA1, RPL34, EIF3H, PM20D1, HNRNPA2B1, GSTP1, FAM168A, RPL17-C18orf32, RPS8, RPL18, CAVIN1, ZFAND3, RPS5, TMEM123, JAK1, WDR43, ATP5F1E, RPL7, CYRIB, RPL26, HSP90B1, S100A10, CAPZA2, NAP1L1, THBS1,
CCL2, NPM1, FXR1, RPL36, HMGA1, S100A9, PSMC6, NOLC1, PFDN2, SLC2A3, TPT1, NFKBIA, LAPTM4A, RBM8A, HNRNPU, RPS20, SSB, DDX5, ILF2, SLC25A5, CALM2, RPS27A, RPL12, NUCKS1, BZW1
